Organism: Homo sapiens
Source: Harmonizome dataset LINCS L1000 CMAP Signatures of Differentially Expressed Genes for Small Molecules
Set type: small molecule perturbation
Association: gene-small molecule associations by differential expression of gene following small molecule perturbation
Measurement: gene expression by L1000 assay

Increased expression (58):
1060P11.3, ABCB6, ABHD4, ADM, AKR1B10, AKR1C1, AKR1C2, AKR1C3, ALDH3A1, ATF3, BCL11A, CAV1, CD52, CDKN1A, CEP57, CES1, CHST15, CYB5A, DDIT4, FGFR3, FOSL1, G6PD, GCLC, GCLM, HMGCS1,
HMOX1, HPGD, HSPA1A, HSPA6, INSIG1, ME1, MT1M, NAMPT, NEB, NQO1, PGD, PIR, PLPP3, POPDC3, PPP1R15A, PPP1R3C, PRKCQ, PSAP, RADX, RGCC, SCGB1D2, SCGB2A1, SFN, SLC7A11, SPARCL1,
SQSTM1, TMEM45A, TRIM16, TSKU, TXN, TXNL4B, TXNRD1, UCHL1

Decreased expression (24):
PTGER3, MINDY1, TRPS1, RHOBTB3, NR4A2, GBP1, PITPNC1, NFIB, EGR3, AREG, TCN1, PTMA, CLDN3, POSTN, TLR4, DNAJC15, MXRA7, PEBP1, SLC11A2, CBFB, LTF, CEACAM1, GNAS, CCL4

Gene list: BRD-K22010301_-666_MCF7_6.0_h_10.0_um
